Gene set: Chlorpropham
Species: Homo sapiens
Database: Enrichr library LINCS L1000 Chem Pert Consensus Sigs
Set type: genes differentially expressed after treatment with a drug or compound
Resource: https://maayanlab.cloud/sigcom-lincs/#/Download

Up-regulated or higher (243):
YWHAE, CHN2, CD163, DOK5, ZNF281, NPEPPS, GPX7, SAMD4A, AQP3, MAP4K4, CNIH4, COPS7A, PENK, GSTZ1, ZNF552, KIAA0753, FCER1G, PLEKHM1, CTSE, SF1, LBH, ADGRG2, LMO4, EFHD1, BMP7,
FADS2, SULF1, HSPE1, NAV2, LAP3, KRT5, LAGE3, THBS4, ADI1, NKX2-2, AKR1C1, PEX5, TPP1, CD9, ARG2, ALOX5AP, CLC, ERBB4, NFATC3, TMEM87A, SERPINI1, EEIG1, ATRAID, SDF2L1, MMP12,
SPINT2, CD14, ENAH, LAMB3, ABHD6, ITGB1BP1, CXCL9, TRPS1, ITM2A, LAPTM5, LSM5, ATP5ME, SDC2, PLEKHB1, LY96, TM7SF2, GPER1, AGR2, LTBP3, GPNMB, TAL1, FMOD, KLF5, FLNB, PPFIA1,
GPI, ZNF654, PDE8B, CCNB1, NPIPA1, IARS2, PKP1, ESYT1, ZHX2, FCGRT, PPIG, MYH9, SPOCK1, TPD52L1, RCL1, BGN, MRPS16, ADA2, CTSZ, PFDN4, ZNF239, ZNF586, ESR1, COMP, ACOX2,
IGFBP5, SH3BGR, PDE4D, DYSF, MRPL40, CCN2, FGF13, COCH, UQCR11, TCTN2, S100P, UCP2, IFRD2, AOPEP, CYP1B1, ASPN, PMP22, LEF1, KDM3A, INSR, CD74, PRDX2, TGFBI, SERPINF1, CYP1A1,
MAMLD1, RHOH, CTSB, BRD4, SELP, KRT7, PARM1, F13A1, AKAP8, CRLF1, RNASE3, OAT, PF4, CLEC5A, PEG3, IFI30, ANOS1, COBLL1, TIAM1, CRKL, SLC7A8, ABHD4, PEBP1, GNLY, CLSTN2,
GLS2, AQP1, MED21, ST6GALNAC2, COL11A1, IL17RB, VAMP1, AKR1C2, SUPT3H, INHBA, DNM1L, ABCC5, SLC2A1, AGT, SIRT3, CSGALNACT1, ARPP21, EPHX1, STK16, MAFB, SFTPB, MRPS35, SCUBE2, VCL, OXA1L,
G3BP1, GLG1, ITGB2, LYZ, MYL4, TMEM223, TAF15, RAB5C, AIF1, TBXA2R, CHI3L2, NEBL, SCRG1, CLEC2B, COL3A1, MAN2A1, LTB, RFC2, MNAT1, F5, KRT13, KDM6A, EPHA4, ARMCX2, RELB,
TRIM29, REEP5, ENPP1, TYROBP, RNASE2, MAPKAPK2, RETREG1, ABAT, MCUB, ENO2, MMP3, GSTA1, ALDH5A1, R3HDM4, NELL2, STK38L, NTRK2, FPR1, ATP6V0E2, CTSH, COL2A1, TGFB2, SNRNP25, PNMA2, CSF1R,
MXRA7, FAXDC2, CD93, TUBB2B, ERGIC2, AUTS2, COL18A1, GPRC5A, EAPP, CISD1, NOTCH3, ZFP36L1, BMP2, RGCC, LTF, LRIG1, GPRC5B, WDR19

Down-regulated or lower (247):
ABCC4, ABHD17A, ADAM9, ADAT1, ADD3, ADH5, ADO, AKAP12, AKR1B1, AKT3, ALDH1A1, ALDH1A3, ANPEP, ANXA4, AOC1, AP1S2, AREG, ARHGAP12, ARHGEF18, ARHGEF40, ASPH, ATF3, AZGP1, BEX3, BICC1,
BIRC3, BTBD3, C3, C7, CASP1, CCL20, CDC20, CEP170, CFI, CHN1, CHRDL1, CLDN10, CNDP2, COL6A2, COPA, CP, CPM, CRABP2, CREM, CRYBG1, CST6, CTBP2, CXCL1, CXCL2, CXCL8,
CYB5A, CYCS, CYP2J2, DCN, DDX3Y, DEFB1, DGKZ, DHRS2, DHRS9, DIPK1A, DLD, DMBT1, DPP4, DUSP1, DUSP2, DUSP5, DUSP6, DYNLT1, E2F2, EGR1, EGR2, EGR3, EHF, EIF1AY, EIF5,
EMP3, ENC1, ENPEP, EPHB2, EPHB6, EREG, EYA2, F3, FAM3C, FASN, FASTKD5, FBLN1, FGB, FHOD3, FJX1, FMO1, FTH1, FXYD6, G6PD, GALNT12, GATM, GDF15, GLIPR1, GNA11, HMG20B,
HNRNPAB, HOPX, HPCAL1, HSPA2, HSPA8, ID1, IER2, IER5, IFI16, IFI44L, IFI6, IGF1, IGFBP4, IGFBP6, IL13RA2, IL1B, IL1R1, IL20RA, INPP5F, IRAK3, JADE2, KANK2, KCNJ12, KDM5D, KIF20A,
KIF5B, KLK8, KRT20, KRT23, KYNU, LAMA2, LAMB1, LCN2, LGALS1, LGALS3BP, LGALS9, LPAR1, LRRC17, LY75, LYPLA1, MAGEA3, MAGEA6, MBP, MDK, ME1, MEIS1, MEIS2, MGLL, MINPP1, MMP1,
MSMB, MTCL1, MYH11, NAV3, NBL1, NES, NETO2, NOTCH2, NOTCH2NLA, NPR3, NPTX2, NR2F1, NR4A1, NR4A2, NREP, NRIP1, NRIP3, OPN3, PAGE4, PAPSS2, PCBP4, PDGFRA, PDP1, PDZK1IP1, PDZRN3,
PHACTR2, PHLDA2, PI3, PJA2, PLAGL1, PLAT, PLCB1, PLEKHB2, PRKACB, PRKAR2B, PROM1, PRPF4, PRSS3, PTN, RARRES1, RBPMS, RCAN2, REG3A, RFK, RND3, RPIA, RRAD, RUNX3, S100A7, S100A9,
SCGB2A1, SEC24A, SERPINB2, SERPINE1, SF3B5, SFRP1, SLAMF7, SLC15A2, SLC26A2, SLC39A6, SLC3A1, SLC4A4, SLPI, SMTN, SNCA, SOCS5, SOWAHC, SPART, SPINK1, SPRY4, SRPX, STK10, SV2B, TCEAL9, TCF21,
TCIM, TFPI, TFPI2, TGM2, TMC5, TMX4, TNFAIP3, TPM2, TRIB3, TRIM38, TRIO, TSC22D1, TSPAN4, TSPAN5, TSPYL5, VDAC1, VPS4B, VTCN1, WFDC2, ZBTB20, ZBTB38, ZNF185
